Leishmania amazonensis_mouse_amastigote_GSE38261_microbe:261
Mus musculus, Enrichr library Microbe Perturbations from GEO

Study: GSE38261
Set type: genes differentially expressed after infection
Resource: http://www.ncbi.nlm.nih.gov/geo/

Up-regulated or higher (421):
Tmem273, Rab7b, 5730408K05Rik, 5730507C01Rik, Abca1, Abcc5, Abcd2, Abcg1, Abhd17c, Abhd5, Acod1, Acp5, Adgre5, Adh1, Agap1, Ahnak2, Ak1, Aldh3b1, Anpep, Anxa3, Aoah, Aplp2, Apobec1, Apoe, Arhgap10,
Arhgap24, Arl11, Armcx3, Atf3, Atp13a2, Atp1a3, Atp6v0a1, Atp6v0c, Atp6v0d2, Atp6v1a, Atp6v1b2, Atp6v1c1, Atp6v1e1, Awat1, B2m, B3glct, Bcar3, Bex1, Bhlhe41, Blnk, Blvrb, Bst1, C3, Ca4, Camk2d,
Ca13, Casp4, Cav2, Ccl17, Ccl2, Ccl22, Ccl3, Ccl4, Ccl6, Ccl7, Ccl9, Ccn3, Cd200, Cd200r4, Cd274, Cd28, Cd300lf, Cd302, Cd36, Cd38, Cd63, Cd68, Cd81, Cd9, Cd93,
Cdc42ep2, Cdc42ep3, Ceacam1, Cebpb, Ces2b, Cfb, Ch25h, Chchd10, Chil3, Ckb, Clcn7, Clec4d, Clec4e, Clec7a, Cln3, Cmtm3, Cndp2, Colec12, Creg1, Csf1, Cstb, Ctsa, Ctsd, Ctsk, Ctsl,
Cxcl14, Cxcr4, Cybb, Cyp4a12a, Cyp4a12b, Arfgef3, Radx, Dab2, Ddhd1, Ddit3, Dgat1, Dhrs3, Dnmt3a, Dram1, Dtnbp1, Dusp1, Dusp3, E230016K23Rik, Ear10, Ear12, Ecm1, Eef1a2, Eepd1, Egln3, Eng,
Eno2, Enpp1, Ephx1, Eps8, Erv3, Esd, F10, F13a1, F7, Fabp4, Fabp5, Fah, Fam20c, Fam219a, Fblim1, Fcer1g, Fcgr2b, Fcgr4, Flrt2, Flvcr2, Fn1, Fnip2, Foxf2, Fpr1, Fstl1,
Fzd7, Gaa, Gab1, Gadd45a, Gadd45g, Galnt6, Gask1b, Gbgt1, Gca, Gda, Gdpd1, Gga2, Ghr, Gja5, Gla, Gm16223, Gm20809, Gm3579, Iigp1c, Gm5424, Gm5901, Gm6194, Gm3892, Gm8096, Pate11,
Gmpr, Gns, Lilrb4b, Gpcpd1, Gpnmb, Gpr137b, Gpr84, Grina, Gsdmcl-ps, Gstm1, Gstm3, Gypc, H2-M2, H2-T24, Hal, Hgf, Hmox1, Hnmt, Hpse, Ica1, Idh1, Ifit1, Igf1, Igf2r, Ikbke,
Il10rb, Il18, Il1a, Il1rn, IL1F9, Il7r, Impact, Inhba, Insl6, Iqsec1, Itgb2, Itgb3, Itgb5, Kazald1, Kcnn3, Kit, Klf4, Krt19, Lamp1, Lamtor3, Ldhb, Lgals3bp, Lgmn, Lhfpl2, Lilra5,
Lilrb4a, Lipa, Lipf, Lipn, LOC100038947, Lpl, Lrp1, Lrpap1, Ly6i, Ly75, Ly9, Ly96, Lyz1, Lyz2, Mak, Maoa, Map6, Marco, Mcam, Mertk, Mfsd12, Mgll, Mgst1, Mir692-1, Mmp12,
Mmp13, Mmp14, Mmp19, Mmp2, Mmp8, Mpeg1, Mpp1, Mr1, Mrc1, Mreg, Ms4a6d, Ms4a7, Msr1, Mt1, Mt2, Myo7a, Myof, Myrf, Nampt, Ncoa4, Ndst1, Nek6, Nfe2l2, Npc2, Npl,
Npy, Ear1, Nr1h3, Ear2, Nrp1, Nrp2, Nt5dc2, Oas1a, Or6c8, Olr1, Osbpl8, P2rx4, P2rx7, Papss2, Parvb, Pcyox1, Pde7b, Pdgfc, Peds1, Perp, Pf4, Phlda3, Pla2g7, Plau, Plaur,
Pld3, Pld4, Plekhg1, Plin2, Plk2, Plpp3, Pltp, Plxna2, Pmp22, Pon3, Pparg, Ppic, Ppt2, Prickle2, Pros1, Ptgir, Raet1d, Ralgds, Rasa4, Rbp4, Renbp, Rgcc, Rgl1, Rgs1, Rhobtb3,
Rhoc, Rilpl2, Rnase2a, Rnf128, Rnh1, Rragd, S100a1, Samd8, Scrn1, Sdc3, Selenop, Selenow, Septin11, Septin8, Serpinb1a, Serpinb8, Serpinb9b, Sgk1, Sh3bgrl2, Shisa5, Siglec1, Sirpa, Slc11a1, Slc16a7, Slc22a4,
Slc27a1, Slc31a2, Slc36a4, Slc38a6, Slc38a7, Slc39a2, Slc40a1, Slc49a4, Slc6a12, Slc6a4, Slc6a8, Slc7a11, Slc7a2, Slc7a8, Slc8b1, Smpdl3a, Snx24, Snx7, Sorbs3, Sord, Sort1, Spp1, Srxn1, Stac2, Steap3,
Sulf2, Tbc1d2, Tceal8, Tceal9, Tcf7l2, Tcirg1, Tecpr1, Tent5c, Tfec, Tgfbi, Tgm2, Ticam2, Timp2, Tlr13, Tlr7, Tlr8, Tm4sf19, Tmbim1, Tmeff1, Tmem86a, Tmsb10, Tnfrsf1b, Tnfrsf21, Tnfrsf26, Tnfrsf9,
Tns1, Tns3, Tpcn2, Tpp1, Trem2, Treml4, Trim29, Tspan32, Tspan4, Tspan5, Tst, Ttyh2, Unc93b1, Vat1, Vwf, Wfdc17, Wfdc18, Zeb2, Zfand2a, Zfp503, Zranb3

Down-regulated or lower (179):
Fyb2, 1700025G04Rik, Csta2, Stk26, Acot6, Adam23, Akr1c18, Arhgap5, Arid4b, Atad2b, Atp8b1, Avil, B3gnt5, B4galt6, BC005685, BC100530, Btla, Casp8ap2, Cd244a, Cd300e, Cd69, Cdc14a, Cdh17, Cebpz, Cep83,
Chek1, Clec4a1, Dapk2, Dapp1, Dnal1, Dpp4, Eef1akmt1, Egfr, Ehf, Eid1, Elovl7, Emp2, Eogt, Epb41l3, Mela, Etaa1, Fam185a, Fam43a, Fancl, Fchsd2, Fgl2, Fhdc1, Galnt12, Gem, Gimap1,
Gimap9, Glb1l2, Glrx3, Gm10509, Gsta5, Gm20852, Csta3, Hnrnpa1l2-ps2, Gnl3l, Gpr34, Gpr65, Gsdme, H2-Ob, H2ac4, Hepacam2, Hibch, Hint3, Hmgb3, Hr, Ifitm6, Igkc, Il18r1, Itga1, Itgae, Kif11,
Klrb1f, Kmo, Lbr, Lepr, Lifr, Lrba, Mbnl3, Mettl4, Mfsd2a, Mir223, Ms4a3, Ms4a4c, Msh2, Myo6, Myo9a, Nanos1, Ncam2, Nckap1, Ngp, Nol10, Nom1, Nsmaf, Nxpe5, Oard1, P2ry10,
Pak1, Pcgf1, Pcmtd2, Pds5b, Polr1h, Prkar2a, Prkd2, Prpf18, Ptpn18, Ptpn22, Ptpn4, Ptx3, Pxdc1, Rasl12, Rbm12b2, Rfwd3, Rgs18, Rhpn2, Rictor, Rif1, Rpa3, Rpl22l1, Rps6ka5, Rtn1, Ryk,
S100a9, Scin, Scp2, Sectm1a, Sesn3, Shcbp1, Slc16a14, Slc30a4, Slc38a1, Slc9a9, Slf1, Snord14d, Snord1b, Snord42b, Snord73b, Snord82, Ssh2, St8sia4, Stfa1, Stfa2, Stfa3, Taf9b, Tent5a, Tespa1, Tfam,
Tfb2m, Tgfb3, Tia1, Timcc, Trem1, Trim13, Trim5, Trim59, Trps1, Tspan2, Ttc27, Ttc9, Tubgcp5, Tut4, Tyw2, Usp17ld, Vav3, Vmn1r142, Wdr44, Zbtb1, Zdhhc2, Zfp141, Zfp280c, Zfp280d, Zfp317,
Zfp52, Zfp553, Zfp563, Zfp62
